Organism: Homo sapiens
Source: Harmonizome dataset CMAP Signatures of Differentially Expressed Genes for Small Molecules
Set type: small molecule perturbation
Association: gene-small molecule associations by differential expression of gene following small molecule perturbation
Measurement: gene expression by microarray

Increased expression (100):
- A2M (alpha-2-macroglobulin)
- ABCB9 (ATP binding cassette subfamily B member 9)
- ACTG2 (actin gamma 2, smooth muscle)
- ADAM22 (ADAM metallopeptidase domain 22)
- ADGRG2 (adhesion G protein-coupled receptor G2)
- ADH7 (alcohol dehydrogenase 7 (class IV), mu or sigma polypeptide)
- AKR1B1 (aldo-keto reductase family 1 member B)
- AMFR (autocrine motility factor receptor)
- AMPD3 (adenosine monophosphate deaminase 3)
- ANGEL2 (angel homolog 2)
- ARL2BP (ARF like GTPase 2 binding protein)
- ARMCX2 (armadillo repeat containing X-linked 2)
- ARNT (aryl hydrocarbon receptor nuclear translocator)
- ATXN3 (ataxin 3)
- BAAT (bile acid-CoA:amino acid N-acyltransferase)
- BHLHE40 (basic helix-loop-helix family member e40)
- BTD (biotinidase)
- CCDC121 (coiled-coil domain containing 121)
- CDK18 (cyclin dependent kinase 18)
- CFLAR (CASP8 and FADD like apoptosis regulator)
- COPA (coat protein complex I subunit alpha)
- CRYGD (crystallin gamma D)
- CXCR4 (C-X-C motif chemokine receptor 4)
- EDN1 (endothelin 1)
- EFNA3 (ephrin A3)
- EPS8L1 (EPS8 signaling adaptor L1)
- EXTL3 (exostosin like glycosyltransferase 3)
- FBLN1 (fibulin 1)
- FHL1 (four and a half LIM domains 1)
- FRMD4A (FERM domain containing 4A)
- FRMD4B (FERM domain containing 4B)
- GBP2 (guanylate binding protein 2)
- GGA3 (golgi associated, gamma adaptin ear containing, ARF binding protein 3)
- GID4 (GID complex subunit 4 homolog)
- GJA8 (gap junction protein alpha 8)
- GK (glycerol kinase)
- GPATCH4 (G-patch domain containing 4 (gene/pseudogene))
- GPRIN2 (G protein regulated inducer of neurite outgrowth 2)
- GRK2 (G protein-coupled receptor kinase 2)
- H2BC4 (H2B clustered histone 4)
- HSP90B1 (heat shock protein 90 beta family member 1)
- IFI6 (interferon alpha inducible protein 6)
- IGFBP5 (insulin like growth factor binding protein 5)
- IL22 (interleukin 22)
- ITPR1 (inositol 1,4,5-trisphosphate receptor type 1)
- KANSL1L (KAT8 regulatory NSL complex subunit 1 like)
- KCNJ15 (potassium inwardly rectifying channel subfamily J member 15)
- KIFC3 (kinesin family member C3)
- LAMP1 (lysosome associated membrane protein 1)
- MED31 (mediator complex subunit 31)
- MST1 (macrophage stimulating 1)
- MTCP1 (mature T cell proliferation 1)
- MTHFR (methylenetetrahydrofolate reductase)
- MYL12A (myosin light chain 12A)
- N4BP2L1 (NEDD4 binding protein 2 like 1)
- NBL1 (NBL1, DAN family BMP antagonist)
- NLRX1 (NLR family member X1)
- NR3C1 (nuclear receptor subfamily 3 group C member 1)
- OAS2 (2'-5'-oligoadenylate synthetase 2)
- ONECUT2 (one cut homeobox 2)
- PAOX (polyamine oxidase)
- PARG (poly(ADP-ribose) glycohydrolase)
- PATZ1 (POZ/BTB and AT hook containing zinc finger 1)
- PEX16 (peroxisomal biogenesis factor 16)
- PLD2 (phospholipase D2)
- PLK4 (polo like kinase 4)
- PPIL2 (peptidylprolyl isomerase like 2)
- PRLR (prolactin receptor)
- PRSS16 (serine protease 16)
- PRY (PTPN13 like Y-linked)
- PSG6 (pregnancy specific beta-1-glycoprotein 6)
- PTHLH (parathyroid hormone like hormone)
- PTPN22 (protein tyrosine phosphatase non-receptor type 22)
- QKI (QKI, KH domain containing RNA binding)
- RAD54B (RAD54 homolog B)
- RBBP9 (RB binding protein 9, serine hydrolase)
- RFPL2 (ret finger protein like 2)
- RFXAP (regulatory factor X associated protein)
- RPL10L (ribosomal protein L10 like)
- RPS3A (ribosomal protein S3A)
- SAP30 (Sin3A associated protein 30)
- SAYSD1 (SAYSVFN motif domain containing 1)
- SCN10A (sodium voltage-gated channel alpha subunit 10)
- SEMA3G (semaphorin 3G)
- SGCG (sarcoglycan gamma)
- SLAMF7 (SLAM family member 7)
- SLC23A2 (solute carrier family 23 member 2)
- SLC48A1 (solute carrier family 48 member 1)
- SOAT1 (sterol O-acyltransferase 1)
- SPINK4 (serine peptidase inhibitor Kazal type 4)
- TAF4B (TATA-box binding protein associated factor 4b)
- TJAP1 (tight junction associated protein 1)
- TM4SF4 (transmembrane 4 L six family member 4)
- TMEM144 (transmembrane protein 144)
- TRAPPC9 (trafficking protein particle complex subunit 9)
- TRPM2 (transient receptor potential cation channel subfamily M member 2)
- YIPF4 (Yip1 domain family member 4)
- ZCCHC4 (zinc finger CCHC-type containing 4)
- ZNF750 (zinc finger protein 750)
- ZSWIM1 (zinc finger SWIM-type containing 1)

Decreased expression (98):
- ACADSB (acyl-CoA dehydrogenase short/branched chain)
- ALG12 (ALG12 alpha-1,6-mannosyltransferase)
- ALPK1 (alpha kinase 1)
- AMDHD2 (amidohydrolase domain containing 2)
- ARC (activity regulated cytoskeleton associated protein)
- ARID3B (AT-rich interaction domain 3B)
- ASPHD1 (aspartate beta-hydroxylase domain containing 1)
- BATF (basic leucine zipper ATF-like transcription factor)
- C14orf132 (chromosome 14 open reading frame 132)
- C22orf46P (chromosome 22 open reading frame 46, pseudogene)
- CCDC69 (coiled-coil domain containing 69)
- CCDC85C (coiled-coil domain containing 85C)
- CDADC1 (cytidine and dCMP deaminase domain containing 1)
- CLCN6 (Cl-/H+ antiporter 6)
- CLN6 (CLN6 transmembrane ER protein)
- CNKSR1 (connector enhancer of kinase suppressor of Ras 1)
- CNR2 (cannabinoid receptor 2)
- CORO7 (coronin 7)
- CRYGC (crystallin gamma C)
- DCAF13 (DDB1 and CUL4 associated factor 13)
- DDX54 (DEAD-box helicase 54)
- DNALI1 (dynein axonemal light intermediate chain 1)
- DPY19L1P1 (DPY19L1 pseudogene 1)
- ELSPBP1 (epididymal sperm binding protein 1)
- EXD3 (exonuclease 3'-5' domain containing 3)
- EYA3 (EYA transcriptional coactivator and phosphatase 3)
- FARP2 (FERM, ARH/RhoGEF and pleckstrin domain protein 2)
- FGF23 (fibroblast growth factor 23)
- FLJ22184
- FLT4 (fms related receptor tyrosine kinase 4)
- GALNT12 (polypeptide N-acetylgalactosaminyltransferase 12)
- GLRA1 (glycine receptor alpha 1)
- GNAZ (G protein subunit alpha z)
- GPC3 (glypican 3)
- GRTP1 (growth hormone regulated TBC protein 1)
- H1-3 (H1.3 linker histone, cluster member)
- H2AC15 (H2A clustered histone 15)
- HIVEP3 (HIVEP zinc finger 3)
- HSPB6 (heat shock protein family B (small) member 6)
- HYI (hydroxypyruvate isomerase (putative))
- IFIT1 (interferon induced protein with tetratricopeptide repeats 1)
- IL17RA (interleukin 17 receptor A)
- KDM7A (lysine demethylase 7A)
- KLHL25 (kelch like family member 25)
- KPNA5 (karyopherin subunit alpha 5)
- KRT15 (keratin 15)
- KRT31 (keratin 31)
- LIG4 (DNA ligase 4)
- LINC03124 (long independently transcribed non-coding RNA 3124)
- LMO2 (LIM domain only 2)
- LRIG1 (leucine rich repeats and immunoglobulin like domains 1)
- MAB21L4 (mab-21 like 4)
- MBL1P (mannose binding lectin 1, pseudogene)
- MTNAP1 (mitochondrial nucleoid associated protein 1)
- MYLK (myosin light chain kinase)
- NAA80 (N-alpha-acetyltransferase 80, NatH catalytic subunit)
- NEUROD4 (neuronal differentiation 4)
- NHERF2 (NHERF family PDZ scaffold protein 2)
- NKX3-2 (NK3 homeobox 2)
- NPFFR1 (neuropeptide FF receptor 1)
- NPPB (natriuretic peptide B)
- NPR3 (natriuretic peptide receptor 3)
- NT5E (5'-nucleotidase ecto)
- OR7E156P (olfactory receptor family 7 subfamily E member 156 pseudogene)
- PDE12 (phosphodiesterase 12)
- PLA2G3 (phospholipase A2 group III)
- PLAT (plasminogen activator, tissue type)
- PLEKHO1 (pleckstrin homology domain containing O1)
- PMEL (premelanosome protein)
- POLM (DNA polymerase mu)
- PRB3 (proline rich protein BstNI subfamily 3)
- PRR14L (proline rich 14 like)
- PTPRCAP (protein tyrosine phosphatase receptor type C associated protein)
- RELB (RELB proto-oncogene, NF-kB subunit)
- RIN1 (Ras and Rab interactor 1)
- RNF126P1 (ring finger protein 126 pseudogene 1)
- SAA3P (serum amyloid A3, pseudogene)
- SDC3 (syndecan 3)
- SEMA4D (semaphorin 4D)
- SERGEF (secretion regulating guanine nucleotide exchange factor)
- SLC12A8 (solute carrier family 12 member 8)
- SPAG7 (sperm associated antigen 7)
- SPRR2B (small proline rich protein 2B)
- STAG3L1 (STAG3 cohesin complex component like 1 (pseudogene))
- STIM1 (stromal interaction molecule 1)
- STRN (striatin)
- TENT5C (terminal nucleotidyltransferase 5C)
- THNSL2 (threonine synthase like 2)
- TMEM183A (transmembrane protein 183A)
- TMEM212 (transmembrane protein 212)
- USB1 (U6 snRNA biogenesis phosphodiesterase 1)
- VASH2 (vasohibin 2)
- ZBTB22 (zinc finger and BTB domain containing 22)
- ZC3H3 (zinc finger CCCH-type containing 3)
- ZNF134 (zinc finger protein 134)
- ZNF250 (zinc finger protein 250)
- ZNF480 (zinc finger protein 480)
- ZNF74 (zinc finger protein 74)

Gene set: cefazolin-4708
